Organism: Mus musculus
Source: Enrichr library RNAseq Automatic GEO Signatures Mouse
Set type: genes differentially expressed between conditions of a GEO RNA-seq study

Up-regulated or higher (250):
Sobp, Reep1, Gbp6, Hccs, Gdpd1, A930018M24Rik, Mrm1, Khdrbs3, Etfbkmt, Tst, Gorasp1, Hars2, Plxnb1, AI464131, Mrpl44, Mmp15, Aldh5a1, Dcun1d2, Apip, Mrpl3, Map3k4, Hint3, Pde4a, Mrpl49, Klhl23,
Smim8, Mrpl34, Taco1, Oma1, Cyp27a1, Plekha6, Cmss1, Pyurf, Art4, Kptn, Anks1, Phyhip, Zfp775, Tmem53, Ky, Lrrc15, Slc25a26, Coq3, Josd2, Tmem25, Lifr, Rab3a, Dnajc28, Mrpl55, Rarb,
Ttll1, Arhgef19, Pnkd, Tmed4, Mfhas1, Abca2, Ung, Tmem94, Uqcc3, Uqcc6, Ndufaf3, Ctnnal1, Slc2a12, E2f6, B4gat1, Ift70b, Smim19, Ppm1k, Cpxm2, Enpp5, Asb2, Mtfp1, Grm1, Amacr, Rapsn,
Myh7b, Suox, Fam78a, Rangrf, Zfyve21, Ric8b, Tmt1a, Nprl2, Krt222, St6galnac6, Mrpl45, Cmbl, Hspa12a, Galm, Ift172, Acad8, Ptges3l, Zfp784, Pfkfb2, Fv1, Smim20, Pcmtd2, Rtn4r, Esrra, Abcb8,
Ift81, Pigo, Lonrf2, Dis3l, Asb10, Plaat1, Eml1, Uros, Stk39, Mavs, Clasp2, Pigg, Ppp1r14c, CYHR1, Ddo, Pttg1, Lingo3, Adck1, Endog, Tspyl4, Tbc1d4, Bcs1l, A530016L24Rik, Sh3kbp1, Plpp7,
Tmem177, Slc41a3, Gtf2i, Rbfox1, Rmnd1, Shld1, Htra3, Dipk1b, Narf, Osbpl1a, Isoc2a, Pkdcc, Fsaf1, Gpt2, Rprd1a, Gpt, C4b, Obsl1, Fahd1, Mterf2, Chchd7, Fdx1, Rtn4ip1, Klhdc1, Fuom,
Magix, Hif1an, Zfp691, Ppfibp2, Armc2, Gnb5, Pank4, Gpd1l, Flad1, Ak3, Ncbp2as2, Habp4, Gm14117, Mmaa, Pomgnt2, Alkbh7, Dglucy, Pank1, Mcrip2, Pde7a, Ss18l2, Pcyt2, Aamdc, Lsmem1, Sbk1,
Ndufaf6, Kcnn1, Mtr, Oxld1, Mmut, Rap1gap2, Smim26, Mif4gd, Hdhd2, Rbl2, Lmod3, Smco1, Carnmt1, Oxnad1, Plin3, Pdp2, Srpk3, Ndufaf1, Miga2, Prxl2b, Klhl30, Amigo1, Fbln1, Rnf128, Neo1,
Ubac1, Msrb2, Osbpl3, Ptcd2, Acsf3, Rdh14, Klhdc8a, P2ry1, Afg1l, As3mt, Drc8, Aifm1, Dmac2, Rhobtb2, Bri3bp, Gpsm1, Actr3b, Rbm38, Tmod4, Acot11, Lrrc4b, St3gal3, Tomm40l, Osbp2, Mrpl14,
Cenpv, Lrrc14b, Ypel2, Tppp, Cpox, Vtn, Slc60a2-ps2, Sirt5, Fn3k, Slc25a19, Pcsk6, Nudt13, Fbxl22, Bphl, Ddt, Dynll2, Mmab, Thra, Rmdn1, Nceh1, Kcnj5, Abcb10, Pik3ip1, Tcta, Dmac2l

Down-regulated or lower (250):
2200002D01Rik, Acsl4, Actn1, Actn4, Adam8, Adamts4, Alcam, Aldh1a3, Ampd2, Angpt2, Angptl4, Ankrd28, Apbb1ip, Apobr, Arg1, Arg2, Asns, Atp7a, Atp8b1, Atp8b4, Basp1, Baz1a, Bcl2a1d, Birc3, Bst1,
Btg1, Cacna1d, Casp4, Ccl2, Ccl6, Ccn2, Ccr1, Cd244a, Cd24a, Cd44, Cd53, Cd80, Cd9, Cep170, Chil3, Chst11, Clca3a1, Clec4d, Clec5a, Cnr2, Coro2a, Coxfa4l3, Csf2rb, Csf3r, Ctla2a,
Cyp4f18, Cytip, Dennd4a, Dhrs9, Dock10, Dpep2, Eif1a, Emp1, Entpd1, Eps8, Ereg, Evi2b, Fam107b, Fbxl5, Fcgr2b, Fgd3, Fgr, Fkbp1a, Fndc3a, Frrs1, Fxyd5, Gcnt1, Gcnt2, Rgs16, Glis3,
Glrx, Gm5641, Gmip, Gnl3, Gpr35, Gpr55, Gsap, Gtpbp4, Gsr, Havcr2, Hdx, Heatr1, Hif1a, Hilpda, Hmox1, Hp, I830077J02Rik, Igfbp3, Igsf6, Il17ra, Il1r2, Il1rap, Il1rl2, Il1rn, Il33,
Il6, Inava, Inhba, Inhbb, Iqgap1, Isg15, Itga5, Itgal, Itgam, Itgb2, Itgb3, Jak2, Kcne4, Kctd11, Kif21b, Kit, Klhl6, Klra2, Lcp2, Ldlr, Lilrb4a, Lilrb4b, Loxl4, Lrp8, Lyst,
Mak16, Map1b, Map3k8, Mapk6, Mcam, Mcemp1, Mcoln2, Mefv, Mfsd2a, Micall2, Mmp19, Mob3a, Ms4a8a, Msn, Mthfd1l, Mthfd2, Myo1d, Myoz1, Napsa, Ncf2, Nek6, Nes, Nifk, Nop56, Nop58,
Oacyl, Oasl1, Olr1, P2ry13, Pappa, Pdpn, Pgm1, Pik3cg, Pik3r5, Pira1, Pirb, Plaur, Plek, Plekho2, Plin2, Pop1, Ppp1r18, Procr, Psat1, Psd4, Psg22, Ptger2, Ptpn22, Ptpn7, Ptpre,
Pygl, Rab11fip1, Rab15, Rai14, Rbm3, Rbm47, Rnf4, Rtn4, Runx1, Runx2, S100a11, Samsn1, Sec23b, Sell, Selplg, Sla, Serpine1, Sh2b2, Sirpb1b, Slc10a3, Slc15a3, Slc16a3, Slc30a4, Slc39a10, Slc7a2,
Slfn10, Slfn2, Slfn4, Smim3, Snx20, Spcs3, Spint1, Spred1, Srgn, Stambpl1, Sting1, Suco, Tes, Tfec, Tgfb2, Tgif1, Thbs1, Tlr13, Tlr2, Tlr6, Tmem156, Tnc, Tnfrsf23, Tnfrsf26, Tnfsf14,
Lcp1, Tpd52, Tpm3, Traf1, Trem1, Trem3, Treml2, Treml6, Trmt6, Trpv2, Tsr1, Ttc9, Tuba1c, Tubb6, Ubash3b, Ugdh, Upp1, Uso1, Utp15, Vcan, Wdr43, Wdr75, Wsb1, Xylt1, Zfp52

Gene set: Early Heart Myocardial Infarction GSE104187 1
Study: GSE104187
